Organism: Mus musculus (genes given as human orthologs)
Source: Harmonizome dataset RummaGEO Gene Perturbation Signatures
Set type: gene perturbation
Association: gene-gene perturbation associations by differential expression of genes across RNA-seq samples from NCBI GEO
Measurement: gene expression by RNA-seq

Increased expression (1195):
WDR12, ANKRD1, LGR5, ETNK1, ZFYVE9, PDPK1, NCOA1, NIBAN1, GRAMD2A, CDC73, FGFR1OP2, KRT17, CNNM4, SPATA2, GCNT4, ST14, QSOX1, CKMT1B, ARCN1, COA5, FNTB, DAP, NOP58, HMGN3, MINDY2,
SLCO2A1, FBXO22, GRK5, NPAT, TRIO, FGFR2, PRKAR1A, PSTPIP1, STAU1, GLT1D1, ATP5F1D, MAP2K5, UBE2V1, SYNCRIP, FJX1, ALCAM, ATP1A1, TRIM44, PLEKHA5, IL1R1, UCN2, CHD7, COPS5, CALD1, PRLR,
UBA3, TTPAL, SMAD7, SOD2, GPHN, U2SURP, SDC3, ALG10, PHLPP1, BBS9, TPST2, NPTN, SMIM10L1, FAM222A, ELOVL4, BPGM, CTDSPL, DCUN1D5, BRK1, PTN, SNX17, ABHD14B, CCDC6, LDHA, TFDP2,
ADIPOR2, MREG, METRNL, IFNLR1, NCOA5, PI15, SNX19, AAK1, PHF19, GMCL1, DNAJA4, ITGA11, TRPV6, TMEM33, ENAH, ITPRID1, AP1M2, TJP1, EPHA1, PCNP, FHIP1A, PPP3CB, SKAP2, HADHB, ZNF706,
ASS1, ACTR3, ETFA, SEMA3F, PYROXD1, ST3GAL4, ADGRL2, TRPM6, PTCHD4, SIPA1L1, CHFR, MED13L, COPB2, FUT8, ZKSCAN7, FOXQ1, NOP56, EZR, FLYWCH2, ADCY8, ZBTB16, NCSTN, LMBR1, SLC17A5, DYSF,
MAFB, WIPI1, HACD3, ABHD5, CANT1, PLEKHH2, PTP4A1, TTC39A, NPRL2, TRIM29, KRI1, MTMR2, PARP16, CLASP2, ENPP5, TSC22D1, SVIL, MAML3, SMAD6, LEO1, DPY19L1, DEPTOR, FYN, WDR70, RDH10,
MMD, STAP2, LGR6, GPSM1, UBP1, PMEPA1, MSRB3, SIK2, NT5E, AKAP12, CABLES2, TMEM154, PIK3R3, TIAM2, MGAT5, RHOBTB3, RUNX2, ZNF384, CORO2A, SUB1, KANK2, IL4R, RAB6B, BROX, CLDN3,
BTG2, COL12A1, LMBRD2, AP1S2, RHOQ, RAB22A, PPP2R1B, GPC4, KCNK5, YTHDF1, FAM167A, MB21D2, UACA, TM4SF1, COPS8, ALAS1, PLAU, MAP3K12, KITLG, ITLN1, SLC25A13, DYNC1LI1, PDXK, CCN2, ZSWIM1,
DOCK9, EFNB2, TIMM29, LTBP3, NDFIP2, ETS1, SCAP, COL4A6, FBXO11, ANKH, RNF111, ETFRF1, ILF2, TMEM176A, POP1, TRIM2, METTL26, CEP57, FARSB, SEL1L3, PLPPR2, MFF, ADAMTS1, ICAM1, DARS1,
CADM1, DSE, CAPZA2, AACS, TLR5, SMAP1, FAR1, TPM1, CHD9, NCEH1, MRE11, PSD3, PIK3R1, WNT7B, ANGEL2, MYO1D, ORAI3, SPATS2L, RPS6KA2, SPRED1, RNF149, SENP6, SRGAP1, MFSD2A, ZFPM2,
TTC7B, CHST12, SPTBN2, FH, IREB2, ZMYND8, SLC6A15, PDLIM5, STK4, STK38L, KLK10, MRPL4, CRY1, MAP4, MIMS2, TEAD3, NDUFS1, AXIN2, ACTR3B, EPB41L5, H1-2, ABTB3, OGFOD1, BCL6, GLIS1,
CLIP2, PIGM, EPB41, GOLPH3, SH3BP4, SLC6A6, FOXF2, FKBP5, PPM1H, SH3PXD2A, RBM38, SLC22A23, UBL5, CLOCK, ARIH1, BCL11B, SLC43A2, PGS1, BEX2, ATL2, LEMD3, SH2D4A, PDGFC, FAM199X, PRDX5,
SRPK1, PJA2, NUAK1, ESYT3, GPATCH2, ADARB1, DCLK1, FBXO28, VWA7, EXOC6, DNAJC21, PTPN1, LPAR5, TTC7A, PLCG2, EMP3, ADGRL3, RHOG, PLCB4, ORM1, MMGT1, RBM28, FNDC3B, STT3A, PHF3,
SLC35H1, NAV1, SLC4A4, PROM1, PARD6B, ARHGAP24, PTPN4, MEDAG, MAB21L4, IP6K2, CAV2, S100A8, ZPR1, PHLDB1, SLC44A2, SETD2, CCN1, GLRX, SIK3, DHX30, ZSWIM6, TMED5, CPNE8, TRIB2, FAT2,
GJB2, TSPAN3, GSTO1, NTNG1, GLB1, THYN1, LMF1, ATE1, UCK2, TBC1D2, APBB2, PKM, HIBADH, IMMT, SC5D, LTBP1, PLXDC1, HS6ST2, GRHL3, DOCK8, CYTH1, CGNL1, EML4, HACD2, TNNT2,
NXPH4, LMO1, MDFI, PCYOX1L, DPP8, PPFIA3, CNKSR3, KIF15, UQCRC1, UPK2, AMPD3, MARCHF6, GLDC, ACOX2, RAI14, XYLT1, MIA3, ZNF641, KLHDC8A, TEAD1, POLR2M, ARHGEF3, WHRN, ARFGEF1, BCL9L,
ADGRG1, C1orf226, HYAL2, ACAD8, SDC1, ELOVL5, AHR, RDX, CASZ1, TOP2B, SLIT2, PRICKLE1, EOGT, TMEM40, TGFB3, RHOU, PTPN12, GPR161, ARHGAP44, PORCN, PEA15, ANKRD46, EPB41L2, DNM2, TGM5,
SEPTIN11, GOLGA4, CLU, SULT2B1, LY6D, RAD54L2, DLD, TCF7, FXYD5, FBXW7, MMP14, CP, MPP7, GPRC5A, SULF2, CAV1, ACO2, TNK1, FRK, TAF2, ATP8B1, VPS52, STK11, FAM107A, GPR50,
EFNA5, PIK3CB, PTPRS, TMEM123, FAM168B, RRAGA, ISCA1, VPS26B, CRACR2B, KIT, GCH1, FZD9, SCCPDH, SLC12A4, CAND2, RAE1, UNC13B, SASH3, ADAM15, MYL12B, STARD5, CHCHD10, DSG3, C1QTNF12, DCK,
WNT10A, STARD8, PEAK1, DPY19L4, AREG, KCTD11, RNF11, C5orf22, LRP6, KCTD5, SNAI1, CARD10, EHHADH, BLACAT1, GPX4, STK25, BCL7A, GLYR1, INA, ARMC8, EPHB2, POLR2E, PAIP2B, RBP1, MAPK6,
ARHGAP42, ARHGAP32, NEURL1, SOSTDC1, CAMK2N1, LMTK3, CDHR1, ATP8A1, DCUN1D4, ACSF2, ACADM, OAF, PCSK6, ARHGEF40, ASAP1, IGFBP5, SLC67A2, LAMC1, STXBP6, KIAA1143, MPZL3, ADPGK, NIPAL4, BZW2, USP53,
PBRM1, FUT9, CDC42BPA, CACNA2D1, NECTIN1, BDH1, ARL4C, CCPG1, MYO6, SLC44A1, TIMP3, CDA, KLF13, SEC14L5, TCP11L1, SH3BGRL2, PTPN9, ARFGEF2, SLC6A2, LRRFIP1, TRAIP, EXOG, ZNF326, NECAP1, EFEMP2,
PGLYRP1, EYA2, BNIP2, LIMCH1, EFNA3, BHLHE41, CTSD, TXNDC16, LPCAT3, HOXA10, INTS13, IBTK, RCN2, IPO13, SLC4A7, IGSF9B, VAV3, DERA, HERPUD2, EXT1, LRPPRC, CCDC88C, PAFAH1B2, PRSS23, IGSF8,
IL17RA, APPL2, MMP25, SEMA3C, SPC24, TMEM218, FLT1, ZWILCH, COL7A1, ELK3, SNRK, ADAMTS9, SEPTIN2, MYLK, STX16, USP46, MAPK14, FOSL2, TLE6, COL18A1, NUAK2, PRKAR2A, SLC35A3, KRT6A, RNF43,
OSBPL3, HMG20A, MRPL33, CITED2, TMEM259, SLPI, BOK, PRKG2, KHDRBS3, YWHAB, SPP1, HYOU1, PER2, TJP3, SNRPN, VCAN, MAN2A1, SMURF2, YAP1, SRPRB, NAV2, CAVIN2, NEDD9, ORMDL1, MTDH,
IGF2BP2, TMEM115, PROM2, PTGER4, CDC50A, EXOC1, TMEM205, PIAS1, XPR1, BIVM, STK16, TMOD3, OSMR, NCAPD3, REM2, MRGBP, YOD1, ASRGL1, ANO10, PEDS1, ME3, SYS1, MEGF10, MTO1, STAC2,
LAD1, ZNF335, ATP2B4, CDON, MBOAT2, ANXA1, OXCT1, PRSS22, TAOK2, SIDT2, EPN3, TMEM41A, ATP6V1B1, IFT54, GLCE, MOB4, SOX13, BPIFC, AMOTL1, PDCD6IP, APMAP, FUCA2, CSTF1, CHORDC1, CCDC93,
EPS8, HMGA2, MSRB1, MMP2, PLA2G7, ADAMTSL5, MYZAP, TMEM44, UBE4A, PRUNE2, KLF5, MME, ZBTB18, PRKCA, FRMD4A, DGKZ, CA12, TGFBR2, MCC, CLIP4, NIPAL2, CDC25A, ATF6B, KIF5B, GDPD2,
CNN2, CCND2, PTK2B, HNRNPLL, HIP1, ITGAV, RUNX3, MYO10, PMP22, AMOTL2, NBEAL2, AHCYL1, CARM1, TTYH2, ACAT1, WDR48, TMEM64, SGCB, SFRP1, TNRC6C, LPGAT1, GYS1, PLXND1, MIDN, CTSW,
SLTM, NRP2, PHLDB2, GLIS3, ITPR2, SEMA5A, IGF2R, PCSK7, FZD4, LYST, MYCBP, TSPAN7, ABCA12, QPCTL, CYP1B1, KCNJ15, MICAL3, TMEM150A, DIXDC1, TIPIN, FBLN5, ARVCF, GLI1, WFDC2, MXD4,
BICC1, CTSH, NCOA3, PDRG1, SKIC8, NPTXR, TFCP2L1, MICAL2, SNX14, PPM1M, QRICH1, ADAM12, PPFIBP1, LAPTM4B, PTMS, LIFR, COL9A3, SGK1, NFATC2, DUSP7, VPS4B, RNF150, TRIP4, CAMK2N2, TBC1D30,
NKAPD1, ACAD11, PCDH7, BLTP3A, MED12L, CDK14, ELOVL7, QTRT1, FURIN, DDHD1, CDK18, TMEM176B, TMEM268, BSCL2, NCK1, CHST7, ADAMTS15, VGLL4, CKB, ECE1, NDFIP1, NCMAP, PON2, FHL2, SNX9,
ZNF750, EGR4, WDR45B, GLS, DACT2, FERMT1, FLRT2, ATP1B1, TSPAN17, DDAH1, ADGRL1, MTAP, LIN7C, SLC30A9, RTF2, UBA5, SOD3, AQP9, NIPA2, SPINT1, APCDD1, TRIM24, IDH3A, TMEM141, SLC45A3,
NQO1, GPRC5B, RHBDL3, CAMKK2, TIPE1, ARL6IP5, AKNA, SDR39U1, GGT6, CSNK1G1, LAYN, PGAP1, SLC35G1, PLCL1, FERMT2, DOCK6, RERG, ATG16L1, PRKAA1, IL23A, LAMB1, FAM3C, DDX27, SRPRA, FASTKD2,
RPUSD4, LSM14B, DNAJC6, ATP10B, STT3B, ATXN1, WDR18, FAM234B, FADS3, PID1, PCYOX1, PKP1, MAP3K21, TES, SLC39A13, UHMK1, HECTD2, MMP7, SAMD4A, SELENOM, TSC2, JMJD8, PHF20L1, SRSF6, NARS2,
RNF214, ATP6V1A, ERCC5, OPTN, EHBP1L1, KIF26A, PTTG1IP, PTPRE, HK2, COX5A, TOMM34, BZW1, SORT1, C2CD5, CNTFR, FOXA1, HYCC2, PODXL, CD2AP, FAM117B, ERGIC2, MAP2, SLC38A1, PPP4R2, ZNF664,
FRMD5, MAN2C1, RPSA, ACTR1B, AQP5, TP53INP2, RBMS1, TIA1, PTPRU, MLXIP, SETD5, DLG4, BRAF, DHX57, ANK3, SKIL, HS6ST1, TAF4, YIPF2, CBX2, BCL2, LRP4, SHTN1, MARS2, CLCN5,
ARL8B, CTSB, RAB3GAP2, KCNC3, POU2AF3, CSE1L, MRPL3, PICK1, IL17RE, MLH1, PPIP5K2, NEK7, ERRFI1, ROR1, DIDO1, AK1, MAGT1, UBE2F, WDR26, UBR5, ARRDC2, BACE1, EREG, RCOR2, TRAK2,
OXR1, RNF181, JMY, EPHA4, FUOM, CNST, EDEM3, MARVELD1, KPNA4, MSN, SLC29A4, NOL11, IARS2, IL13RA1, LIN28B, PALMD, RPE, AHCYL2, ZBTB38, DMXL2, ADAM10, PFDN4, UBE2Q2, ITPRID2, IVNS1ABP,
PDGFB, TMPRSS4, CERK, INTS14, DDX6, DENND4A, VDR, MCTS1, SCARA5, CPEB4, GOLM2, SDHD, MYO5A, C1QTNF1, SH3RF3, DOK7, FZD6, MPZL1, ZW10, RASA1, CMAS, HLF, CHRNB1, PTPRF, ITPR1,
PIGT, ALKBH8, LRIG1, IMPACT, TTLL10, GCHFR, PLXNB1, FTH1, CAPN2, ZNF521, ATG4B, RAP2A, PPARGC1A, CDV3, SH3PXD2B, SPAST, RHOJ, LOX, ZNF451, SLC16A13, RAMP1, ADAMTSL3, SEMA4A, WDR1, MN1,
NEDD4, SYNM, NELFCD, DIS3L, ATRIP, NFKB1, ZNF609, SEPTIN7, PLCD1, RAB3GAP1, MKS1, TMEM131L, SLC9A8, SLC16A2, PCOLCE2, NT5DC2, R3HDM4, NCKIPSD, ATG4D, CWC15, PIP5K1B, EPAS1, APLP2, APLN, ELL2,
SHROOM3, NKAIN4, KIAA0232, SUCLG2, IVD, OSBPL2, SESN3, PEX19, TCF12, SRGAP2, RBMS3, GCLC, SNRPE, TM7SF2, ITGB5, ANXA3, KIF26B, ATP6V1C2, GJA1, BICRAL, ZBTB47, GPD1L, SERPINE1, RAB11A, AAGAB,
ALDH4A1, IL33, MINK1, INHBA, SLC20A1, AFF2, THAP12, RANGRF, TMTC4, MMP15, ACTN1, RALGPS2, RNF169, CWH43, KCTD12, EPHB1, SEC22C, IGSF9, VEGFC, DPP9, PPIB, GNG7, RANBP6, KLHL20, ZNF317,
TM7SF3, TRAK1, NRP1, SBNO2, RPS6KL1, ABCA7, PFKFB4, UFC1, SNTB1, SERINC2, ARHGAP31, NKD2, SMIM3, TPP1, SMTN, STRIP1, RAB27A, ITGB8, EVC, C15orf62, HEXA, ADAMTS8, BTBD10, ABI2, SCNN1G,
BCAM, EI24, ADGRB1, DGKD, TNFRSF21, ATP2C1, OTUD7B, HBEGF, LDLRAD4, FZD3, ARHGEF15, BMPR2, LUC7L2, SACM1L, ZFAND3, PAK1IP1, PHF8, ASPH, RAI2, TSPYL2, GOLT1B, GTF2H5, CBL, SMG7, TNRC18,
GID8, TOPBP1, MOXD1, RC3H1, TMF1, MFAP3L, TSPAN9, PFN2, NDUFV2, PDE7A, ENDOD1, RETREG1, PLEKHA1, FAM219B, DNAJC22, TIMP1, CTSZ, GAS6, TBX3, SEMA4F, NTN4, KLHL18, RFLNB, CARD6, SERPINE2,
MORF4L1, PANX3, PCCB, MXD1, KANSL1L, SF3B1, ACP5, KAZALD1, ARID5A, CHD3, ZDHHC3, ABCA2, PPARGC1B, RASAL2, FOXO1, SLC25A38, CUL5, GIGYF2, SLC39A4, ITGB6

Decreased expression (933):
SLC26A1, PES1, CAVIN1, MATN4, TOR1AIP1, ESYT1, EIF2AK2, BKGD, CCNQ, ZNF593, FANCA, KCNN4, ITGA8, TAX1BP1, PSMB6, TERT, ADAMTS3, RNF125, TUBB2A, SSRP1, BEX3, CDS1, MRPL32, KLHL23, SEC24D,
THRA, SNX10, RASEF, ACE2, STXBP1, SMIM10L2A, CADPS2, C5orf52, NRK, SP2, C8orf48, ARHGEF4, ATP6V0A4, TNFRSF1B, ARHGAP29, NEIL3, B2M, MSL1, MVP, DAB2, AK3, TMEM94, TMC4, TSHZ2, DHPS,
IL18R1, PRNP, COL11A1, ANKRD50, ZMIZ2, MAK, MOV10, FOXJ3, TRIM6, WBP2, COL4A2, TPD52L2, WASF2, DAZAP2, SQSTM1, NPDC1, MRPS6, PRXL2A, C1orf115, PALM, MED28, CKS2, HUS1, TRAFD1, COL4A1,
MRPL47, GIPC2, MINDY4, MTMR9, AKAP19, CAPN1, RBM43, SPNS1, DTNA, SHFL, FAM171A1, CHPT1, MACROH2A2, PIGH, SOX15, CYB561, TFAP2B, MRPL38, BCL9, VSIR, ZFHX4, SCMH1, RCN1, STXBP2, FBLIM1,
FCF1, CHL1, LANCL3, NR1D1, IRGQ, MCF2L, DYNC2H1, LGALS8, LOXL4, RPS27A, RIPK1, CHST14, TECPR2, ID1, THBD, STAT2, TPM3, ATF7IP2, PADI2, RARG, CCDC34, TBC1D22A, LPCAT1, MED24, ADAMTSL4-AS2,
SNAI2, SAMD9L, TENT4A, EIF4B, CASK, NHERF1, COPZ2, PSMB2, HOXB13, GID4, ADCY7, TAP2, JAK2, TMEM184A, RPL23A, PSMA5, AURKAIP1, PATZ1, HOMER3, BTBD3, TGM2, CREM, TRIM56, BIN3, PLGRKT,
SV2B, HSD17B11, KLF8, PSD4, RPL6, ERLIN1, SHMT1, MTUS1, PLXDC2, EPHX1, RBL2, CRIP2, PARP10, DNASE2, SECISBP2L, FAM110B, TRIM21, GALK2, NUBP1, SERHL2, PSMB9, ALG5, FAXC, RABEPK, CDK4,
CRIP1, NEMP1, NAB2, RHPN2, GNA15, CHCHD6, CASQ2, CLCA2, DNAI4, TMEM229B, FHDC1, DCAF15, CDKN2AIP, ERAP1, SMARCA1, MAFF, PAK1, SACK1G, AIFM2, MISP, CGGBP1, DECR1, SRGAP3, IRF1, TMEM51,
CFAP20DC, PCDHGC3, PPIA, PPFIA1, IDH2, MSX2, PKN1, LONP2, CDK2, GNAZ, LAP3, TAPBPL, POGK, SPAG6, DYNC2LI1, DHRS9, UBE2L6, ACTL6A, CMIP, PDPN, ARL6, FBXO39, LRWD1, ISG20, RPL26,
TRPV4, OTX1, IRAK2, ABHD8, CCDC127, CAMLG, ZDHHC23, GAL3ST1, PTGR1, EEF2K, PSMD10, RNF146, CCNG2, PXDN, CTTNBP2NL, NAPA, MYCL, EGLN1, CRLF1, HADH, ASPSCR1, TDRD7, ACSL5, IL15, CDK19,
CTC1, IKBKB, CWC27, TCEAL8, DNMBP, UBALD2, KIF24, BST2, MAGED2, TBK1, MTA1, MYO1B, ADAMTSL4, EEF2, PTGES, SNAPC2, RTCB, TUT7, PSMD7, ATP2B1, PLAAT3, IVL, ARMCX3, TRIM47, SRP68,
RNF135, SPIRE2, KIF27, ARMC2, RMDN3, SURF1, B4GALT4, CKAP4, RNF157, FBXO7, RRAGB, ARHGEF17, ATF3, CDYL2, IQCE, AARSD1, C8orf33, AMER1, TRIOBP, BCAT1, CCDC194, SYNPO, PDLIM1, MTCL2, HAUS8,
OXSM, ZBTB10, STAT5A, ZNF436, CASKIN2, ZNF687, DDX24, EID2, JMJD6, PARP12, DUOX1, P3H2, PDGFRL, SLC18B1, BTF3, SLU7, CDC50B, TBL2, PSMC6, CASP7, S100A3, FADD, TRIM26, ADAR, BSPRY,
CCDC68, LIG3, MLKL, NOTCH1, MLF1, ANKFY1, MED1, BEND4, FOXC2, BCAP31, GABRQ, OSCP1, SP100, ALX1, SOX12, CELF2, SURF4, PLEKHA2, GEMIN5, ITPK1, UGCG, ZBED3, PPIC, SAMHD1, CARMIL1,
ADGRG2, CNOT8, DHDDS, NKX3-1, RPS4X, PIP4K2C, ZNF296, SERPINB10, CPQ, LZTS2, PGAP4, SIGLEC1, SOX11, SLC44A3, TBC1D16, NAXD, MBTPS1, NICN1, GANC, SERF1B, CNPY2, RTN1, COPE, VAC14, STX2,
PLEKHH1, MVB12A, TMCO4, COASY, CLDN7, GINS4, MAMDC2, PIGR, H2AZ2, TCF25, MYD88, EFHC1, TMEM231, IFRD1, GALNT18, ADAM33, RAB5C, CAVIN3, GPRASP3, MMS19, TMEFF1, KIF3C, CBX1, DCAF4, WDR74,
EXOC7, AP4M1, TMEM98, APOL6, CXCL16, FARS2, USF1, TAP1, GUK1, LY75, SMPD1, PTP4A3, SEPTIN3, MAP3K1, MOCOS, LARGE1, SDK2, RPL23, IL18BP, CHST3, PLCB3, TOE1, VEGFD, SEPTIN10, SLC2A6,
MGAM, MARK1, CTSS, MAOB, RPL19, SPINK5, ERO1B, RUNDC3B, LTK, RIN1, LBP, EPDR1, EOMES, KIF18A, EBNA1BP2, TLE4, KDM1A, GPR15LG, CUL7, RCBTB2, PGM1, DEXI, MSRB2, RHOC, WDR47,
HOXA7, PRM1, FLOT2, ASB13, DCP2, ASH2L, CREB3, HERC6, BAK1, PRELID2, RNF213, ALKBH4, HS1BP3, MTNR1B, DENND2D, PPP1R26, ADGRA3, GCA, SLC27A3, SPPL2A, DUSP18, ELF5, SYNGR1, TCF7L2, IKBKG,
EIF4E3, MFSD1, ARMCX2, SLC35D2, OBSL1, MPST, NSD1, CLMN, ATP6V0A1, RPS15A, ZNF205, EMC4, NAA35, PSME3IP1, STEEP1, COQ8B, UBQLN2, WNT5B, ABCB6, PLEKHG6, NOP10, PIP4P1, RNF130, STON2, MOK,
PGAP3, ZMYND11, TMEM106A, SPATA6, PNP, FOXJ1, GATA3, UTP4, COTL1, CTDSP2, MTSS2, ANKMY2, LRFN1, CLINT1, PSME2, MAPT, DGKK, CRISPLD2, BMI1, PSME1, ARMCX1, PXDC1, SERINC5, SLC2A1, ABCG2,
RAB19, ABHD2, HSPA2, DAG1, SLC12A7, LGALS9, GRN, TNFRSF11A, CLDN4, CENPV, IL15RA, EIF2S1, PPFIBP2, CHEK2, AGTRAP, MSANTD3, IGBP1, PSMB8, CYLD, DBNL, APOBEC3H, NOX4, POLE2, ZNF221, ARLN,
EXOC3L4, ANO6, AIDA, NUDT2, HACD1, AKIP1, RAD54L, WDTC1, GAA, JARID2, FBXO36, DTX3L, DCTD, TPM2, IRF8, C1orf216, MYL6B, CHMP4C, ECH1, RALGDS, GPBP1, RACK1, TP53, MNMIP1, CIITA,
IKZF2, PSMG4, KXD1, IGF2BP1, DNPEP, UPF3A, TAPBP, KATNA1, NOL4L, NR2F1, CLN6, SHROOM1, TMEM266, NOAZFP, MPPE1, OXTR, PSMD3, HIC2, SLC25A15, SLC5A8, MEI4, RHEBL1, KRT19, COL5A2, SLC4A11,
FAM111A, CAMSAP3, TP63, PSMB4, ZC4H2, DRAM1, CYP4V2, DHRS7, PELO, HELB, M1AP, DOK1, BRIP1, RAD50, TCF7L1, ID3, ZNF558, PPA1, NEK1, GALE, WTIP, TOP3A, SORBS1, KCNK2, NAF1,
ERI1, RNASEH2A, MAST3, APBB1, TMA16, ADRB1, COL9A1, COQ6, SAMD14, CDH15, IRF9, MCM8, MAMLD1, ADAMTS6, LTBP4, GMNN, TDRKH, IFT172, ARHGAP10, ID2, NSA2, TCEAL9, SACK1F, SRRM4, BCKDK,
ZNF704, MEX3A, PEX5L, EPOP, MAP3K15, GSN, FAM114A1, FBXO5, DGKA, BRCA1, RNF31, HK1, TMEM192, DUSP10, SLAIN1, VEZF1, SOX5, DNAAF3, USP25, CD200, STAT3, PYM1, IFIH1, TTLL6, DUOXA1,
TTC21B, HOPX, TLR6, MYG1, SLC16A3, EMC7, NUMB, ERLIN2, TSPO, SERINC3, ZBTB5, HLA-DMB, RAD9A, CPAP, STARD3, KIAA0930, TP53I11, CDH3, PTCD2, APOBEC1, FHAD1, SHKBP1, IGFBP7, NTRK2, RPL17,
MEST, GARNL3, LMO4, PSMA6, OSBPL1A, TRIM25, DYNLL2, FBXO17, DYNC1LI2, UPB1, EPB41L3, SLC26A2, GPR137B, LGALS7, RPS3A, KANK4, PLAC8, BCHE, RRAGD, TUBB3, LRP11, ING2, EIF4ENIF1, UST, PLEK2,
ALKBH2, IL17B, AIMP1, NUDT19, ARMCX6, RPS20, TNNI3, KCTD1, TM9SF1, GRB14, VPS41, ALDH2, NLRC5, RIGI, UNC13D, PARP4, PKN2, VSNL1, NUB1, ATP6V1D, AFG2A, QNG1, FDPS, ZC3HAV1, GNAO1,
MAP6, SAAL1, CCDC57, CX3CL1, AFAP1L1, ENKD1, HLA-DQA1, UBA7, LARP1, BST1, CTXN1, TMUB2, TMEM161B, RNF152, LRRIQ1, RGL3, LIAT1, EDA, PRUNE1, N4BP1, WRN, SERPINH1, TBC1D9B, MTNAP1, FBXO32,
UQCRFS1, TRAF4, XRCC1, B3GNT3, XAF1, NAMPT, BLMH, NOB1, EIF4H, LAPTM4A, SIX1, NAV3, TMBIM4, KCTD17, RBCK1, ASAH2, VPS8, FGFRL1, UTP14A, GATM, XAB2, NRG1, VPS26A, BICDL2, MAFK,
ALKBH5, ZFP36, COLEC12, TRIM35, DPYSL3, IFIT2, ETV5, GTF2E2, MAPK8IP1, IFI27L2, CRABP2, LOXL3, KARS1, HOMER2, FBXW9, ZNF496, CDC42BPG, TNFAIP3, STAT1, PSMA2, PARP9, NGF, PICALM, EEF1G, SETBP1,
WNK2, RPL18A, MACO1, RNF19B, CLDN1, TMEM156, FAM32A, RPL7A, PAPLN, BATF2, SGCD, STAT5B, ARHGEF18, MSX1, TMEM164, DRC9, CNP, WDR55, KLHL22, TMEM144, CFAP20, FAM219A, PRKD2, MRPL17, NACA,
TLR3, ARHGEF9, TEP1, OAS3, CD274, MIIP, SCPEP1, FAM20C, PAX8, RFC2, PFKP, RNASE4, CSRP1, IFI35, SPRY4, PARP11, MFSD11, UNC93B1, NFYC, ZDHHC18, PKN3, LRRC75A, DMD, EMP2, KLF12,
TRIP6, CMKLR1, PARP14, RPL22, ENOX1, AGPAT4, UBE2O, C1orf159, PSMB10, QPCT, MYADM, GAS1, TMEM138, E2F3, CELSR2, MCM10, NME5, WDR31, DCTN3, SOCS1, PRKAR2B, PMAIP1, RASL11B, ANO8, DYNC2I2,
PHF20, IDNK, HRCT1, TINAGL1, TSPAN6, SLC25A39, FYRD1, RPS26, SLC52A3, NR1H2, SGPL1, ANO1, IRF2, LYN, HLA-DMA, SRBD1, GULP1, PLAA, NMI, SMURF1, UBD, EFNA2, ST6GALNAC2, KRT5, KATNB1,
MFGE8, KLHL13, PGPEP1, PADI4, LPAR2, CIBAR1, NDUFS4, ARHGEF16

Gene set: GSE153189_2_v_0_stat1_mouse
mt864 repeat tumor cell line derived mmtv/mt mammary stat1 wt 1ng/ml ifng vs mt4788 stat1ko repeat tumor cell line derived mmtv/mt mammary stat1 ko 1ng/ml ifng (RummaGEO, )
Study: GSE153189
Link: https://rummageo.com/term-search?q=GSE153189
